# Pd-1Loctla-4Lo Pd-1Hictla-4Hi Tumor-Infiltrating Lymphocytes GSE147620 1

Organism: Homo sapiens
Source: Enrichr library RNAseq Automatic GEO Signatures Human
Set type: genes differentially expressed between conditions of a GEO RNA-seq study

Up-regulated or higher (250):
ABTB3, AC010547.9, AC092798.2, AC240274.1, ACE, ACTN1, ADAMTS10, ADAMTS13, ADM, AGPAT4, AHNAK, ALPK2, AMBRA1, AMD1P3, ANKRD33B, ANKRD42, ANKRD52, AOAH, APBA2, APPL1, ARC, ARHGAP24, ARHGAP5, ARMCX1, ARMCX7P,
ASS1P1, ATF3, ATP6V0A1, B3GNT7, BACH2, BP-21201H5.1, C17orf107, C3orf18, C3orf52, C4A, CA2, CARMIL1, CAST, CCNL2P1, CDAN1, CDH26, CEP72, CHRNE, CICP14, CIPC, CISH, CKAP4, CLUH, COQ3, CRIP2,
CRISPLD2, CRY2, CTD-2207O23.3, CTD-2287O16.1, CTNND1, CYB561, CYB561D1, CYB5D1, DBN1, DCHS1, DECR2, DHDH, DKK3, DLG5, DLGAP4, DNM3, DNMBP, DPY19L3, DSE, DSTNP1, EFHD1, EGFL7, EGR3, EML6, ENPP4,
EPB41L2, ERICH6B, ERN1, F12, FADS3, FEZ1, FGFBP2, FGFR1, FKTN, FNIP2, FOXO3, FRMD4B, FXYD7, GAB1, GAB2, GADD45B, GDPD5, GFPT2, GGT7, GIMAP8, GLIS3, GNRH1, GOLGA6L4, GPR34, GRHL1,
GRPEL2, GTF2IRD1, HEBP1, HHAT, HOOK1, HSD11B1L, IFNGR1, IGFBP3, IGLC2, IL12RB2, IL18R1, INSR, IQCK, ITGA5, JMJD7-PLA2G4B, KLRD1, LAMA5, LHFPL2, LINC02693, LRP11, LRWD1, LSS, LTB4R, LTBP4, MBP,
MCF2L, MFGE8, MPZL3, MRPS31P5, MS4A1, MYC, MYO15B, MYO1B, NAP1L3, NCKAP5L, NECTIN1, NEO1, NEU1, NFIX, NPHP4, NR3C2, NRIP3, NRP2, OSBP, PCDHGC3, PDE8A, PGAP1, PIGV, PIP4K2C, PLCD1,
PLEKHG3, PLXDC1, PLXNB1, PODXL2, POLR3A, PREPL, PRKCI, PRKD3, PROSER2, PTGDR, PTGES, PTK2, PTK7, PTP4A3, PTPRM, PVR, QSER1, RAB11FIP5, RAB15, RANP4, RARA, RASGRF2, REPIN1, RGL1, RIN1,
RND1, RNF144A, RNLS, ROBO1, RP11-345P4.6, RP11-458D21.5, RP11-468E2.4, RP5-1187M17.10, RPA4, RPL21P123, S1PR1, SCN1B, SERPINH1, SH3RF3, SH3TC1, SLAIN2, SLC15A2, SLC22A23, SLC25A23, SLC25A27, SLC29A2, SLC49A4, SLCO3A1, SMAD3, SMIM14,
SMIM3, SNX30, SORL1, SPATA6, SPNS2, SPRN, STOM, SULF2, SWSAP1, TBC1D16, TC2N, TCEA3, TCF7, TCF7L2, TCTN1, TGFBR1, TGFBR3, TJP3, TLCD5, TLE1, TLR5, TMEM231, TNFSF14, TNNT3, TOMM40L,
TRAV24, TRBV12-5, TRIM5, TSPAN13, TTLL11, TTYH2, TWSG1, VAMP3, VASH1, WDFY1, WDR19, WDR24, ZCWPW2, ZNF204P, ZNF225, ZNF23, ZNF248, ZNF252P, ZNF276, ZNF337, ZNF365, ZNF516, ZNF548, ZNF670, ZNF81

Down-regulated or lower (250):
ZNF367, CENPA, TCHP, SLC25A40, MYB, FAF1, NAB2, LRP8, CEMIP, ATAD5, MTREX, H3C2, TAP2, DNAH1, TMPO, CHST12, LMNB1, COL9A2, SH3BGRL2, MZT1, CD80, BTBD6, ZW10, RPIA, KNTC1,
ZNF304, ZNF655, KIF11, KIAA0753, NEIL3, NME1-NME2, POLD3, EFCAB7, CCDC134, ITPR1, RACGAP1, CD3G, CAMK1, MPHOSPH9, FBXO30, NCALD, FBXO5, NHEJ1, NCAPD3, TMED8, SLC27A2, KIAA0319L, FAM184A, DLGAP5, IRF4,
AKT1, NINJ2, JUND, LAS1L, DGKZ, MMAA, ANKS1B, GINS4, C2CD5, CCNF, CENPM, RTTN, FTH1P22, CCNE2, WDR76, TMX3, UBE2T, RECQL, TRAV36DV7, PDCD1, AIP, SARDH, H1-5, MYBL2, PRR11,
DNAJC9, CKAP2L, ALKBH1, RAB28, E2F7, GLCCI1, FANCM, ISY1, MBD2, SYCE2, FUT8, STIL, SPCS2P4, RHBDD1, NUP50, R3HDM1, RPL17-C18orf32, FDXR, AFG2A, CHEK1, TFDP1, TRIM21, DDIAS, NOB1, HMSD,
RAB11FIP1, PAG1, RNF123, GLI4, PRKCB, E2F2, COPS7B, DLG3, ZNF575, BUB1B, STK24, ZNF302, GTSE1, FANCI, PIGO, CDT1, IGFLR1, CDC6, MICALL1, KIF7, CENPN, APOBEC3F, RBBP9, LAYN, DOK6,
MYO7A, CENPE, MCM6, HEATR9, TTF2, H2AC14, CLPTM1L, SHCBP1, PPP5C, CKS1B, WDHD1, SIRPG, CIP2A, PSKH1, GRK2, GIT1, SLC9A9, SMC2, DTL, SIDT1, RRAGB, DEPDC1B, RPS6KA1, RBBP7, FYB1,
PDCD10, NHS, ORC3, DEPDC1, BCL2L12, HSPA14, BUB1, FUNDC1, FNDC9, IKZF4, PCED1B, NCEH1, SUV39H1, DCLRE1A, MCM2, HEXIM2, MFSD6, HLA-DQA1, DKC1, GMCL1, TRIP13, ZNF280C, SPAST, HAVCR2, PLK1,
PLCB2, UBR7, HMMR, PLK4, FKBP1B, POC1A, SPC24, CHM, PPIH, NOC3L, MICB, FGGY, TRIM62, UBE3C, IZUMO4, CCNA2, RGPD1, MTHFD1, HJURP, RNASEH2B, TSTD1, ETV7, PRIMPOL, DDX50, STMN1,
HAUS4, RFC4, DDX28, ZNF407, BRAP, TEX56P, URB1, POLE2, SMARCAD1, BICRAL, PPP4R1, NCAPG, NDC80, MRE11, VRK3, MTX3, CTLA4, NNT, ASF1B, H3C8, OAS2, NDC1, AGFG2, TMEM209, CDC25C,
ATXN10, CEP55, ZNF782, CENPL, SLC30A6, NUF2, CASP1, CHN1, STAM, EZH2, MARK4, ZNF266, EDARADD, DPP3, MRPL45, MAD2L1, TOX2, CARD16, TCF19, CD27, SQLE, FBXO28, ST8SIA4, KIFC1, WDR62

Study: GSE147620
